# CPC014 MCF7 6H-stock2s-79598-10.0

Organism: Homo sapiens
Source: Enrichr library LINCS L1000 Chem Pert
Set type: genes differentially expressed after treatment with a drug or compound
Resource: https://clue.io/

Up-regulated or higher (18):
- PROS1 (protein S)
- ERGIC3 (ERGIC and golgi 3)
- ABCA1 (ATP binding cassette subfamily A member 1)
- AASS (aminoadipate-semialdehyde synthase)
- ESR1 (estrogen receptor 1)
- CD40 (CD40 molecule)
- EP300 (EP300 lysine acetyltransferase)
- ALDOB (aldolase, fructose-bisphosphate B)
- PTK2B (protein tyrosine kinase 2 beta)
- CDHR1 (cadherin related family member 1)
- INVS (inversin)
- RNF34 (ring finger protein 34)
- USP14 (ubiquitin specific peptidase 14)
- AMDHD2 (amidohydrolase domain containing 2)
- BAG4 (BAG cochaperone 4)
- CRBN (cereblon)
- BNC2 (basonuclin zinc finger protein 2)
- SH3BP5 (SH3 domain binding protein 5)
